Organism: Mus musculus
Source: Enrichr library Gene Perturbations from GEO
Set type: genes differentially expressed after knockdown, knockout, mutation or overexpression of the named gene
Resource: http://www.ncbi.nlm.nih.gov/geo/

Up-regulated or higher (338):
Clec4a3, Plin2, Insl6, Ifitm3, Fpr1, Txndc5, Tspan13, H1f0, S100a8, Chil3, Cxcl2, Hmgcs1, Ccl3, Slamf9, Mcub, Slc41a2, Tent5c, Ccpg1, Os9, Hmox1, Cd14, Zc3h11a, Fos, Kcnk6, Asns,
Acod1, Igkv6-20, Ckb, Ddit4, Fcgr2b, Ifi44l, Tgtp1, D16Ertd472e, Serpinb9, Tspo, Tnfrsf14, Phf11d, AI504432, Igkv4-55, Evi5, Clec2d, Serpinb1a, Slc2a9, Stard4, Dubr, Derl3, Jchain, Mnd1, Plxnd1, Dhx58,
Fcrla, Fcrl1, Igtp, Rabggtb, Evi2a, Stard3nl, Ifi202b, Batf3, Qrich1, Emb, Cxcl3, Cr2, Selenop, Igkv6-25, Lyz2, Wfdc17, Zfp979, Vsir, Tubb5, D17H6S56E-5, Rnase6, Gas2l3, Txnip, Gbp10, Ccng2, B230214O09Rik,
Taf15, Lipc, Slc66a3, H1f2, Ccrl2, Slfn10, Atf5, Parp12, Selenok, Bst2, Tmem181c-ps, Antxr2, Ifi27l2a, Lyz1, Hbb-b1, BC048507, Egln3, D5Ertd255e, Fndc3b, Saraf, Chac1, Cybb, Tmem87a, LOC100503146, Fcgr3,
Slc7a7, Ccl9, Cd9, C3ar1, Selenos, Usp18, Katna1, Mela, Endou, P2ry12, 3110045C21Rik, Dusp1, Hnrnpll, Lst1, Pycr2, Lin7c, Stat2, Sec24d, Isg15, Cdkn2b, Igkv6-15, Glipr1, Eaf2, Eif2ak2, Iigp1,
Pmaip1, Cxcl1, Hsd11b1, Igkv15-103, Tyrobp, Cd24a, A130040M12Rik, Afap1, Ly6d, Plaat3, Slc38a6, Depdc7, Ccl5, Ccdc122, Adss1, Naip2, Prelid2, Rgcc, Casp4, Gadd45a, Gbp6, Igkv19-93, BC147527, Cxcr4, 4930509E16Rik,
Inpp1, Hepacam2, AI607873, Tmem154, LOC640746, Uba7, Ccl4, Zbp1, Ptpn22, Degs1, Hspa13, Igk-V21, Adgre1, Rsad2, Pirb, Isoc2b, H2-T24, Slc11a1, Dram1, Pxdc1, Glipr2, Tmcc3, 3930401B19Rik, Ifit1bl1, P2ry13,
Scd2, AI451250, Tmem71, Reep5, Isg20, Ehd3, Plac8, C3, Dnajb9, Ap1s3, Casp1, Il1a, Zfp982, Arl6ip5, Tmem26, Gvin1, Gm7609, Mpeg1, S100a11, Marco, Clec7a, Ms4a6d, 9230114K14Rik, Myef2, Igkv4-72,
S100a9, Lpin1, Diaph3, Psmb9, Plek, Tuba1a, Slfn8, Trim12c, Spcs2, Cap1, Csprs, Cmpk2, Erdr1x, Birc2, 1700023H06Rik, Inpp4b, Tent5a, Sla, Lratd2, E430024C06RIK, H2-Ea, Ppbp, H4c2, D930050J11, Igkv8-30,
Cd36, Hba-a2, Snx20, H2-Q5, Igkv12-46, Zc3h12d, Ier3, Uqcr10, Oas1a, Pxk, Ogfrl1, Oasl2, Pf4, Pla2g7, Ighg2b, Coro2a, Iglv1, Zfp949, Trim34a, Lcn2, Asb2, Ltk, Gm3579, App, Ffar2,
Tmem254, Clec4e, BC094435, Atp10d, Emilin2, Zc3h4, Edem1, Rhob, Atf3, Lax1, Ms4a6c, Srrm2, Igk-V1, Clec4d, Serpina3g, Arg1, 1200015M12Rik, Tg, Igsf6, C77534, Chi3l1, Serp1, Cacna1s, Ehd4, Lpgat1,
Selenow, Rps4l, Filip1l, Pik3ap1, Clybl, Rgs10, 9430034N14Rik, Ighv1-72, Gja1, Sdf2l1, Entpd1, Sel1l, Ociad2, Serpinb2, Lilrb4a, Fyb1, Lgals1, Prdm1, Fcer1g, Hsp90b1, Hck, Vpreb3, Bnip3, Fpr2, Rpl39l,
Paip1, Glrx, Mx1, Trim30a, Lgals3bp, Stoml1, Naip5, Arsk, Ido1, Donson, Saa3, Tmco1, Igkv6-14, Myzap, Pfn1, Prnp, Upp1, Tfec, Lacc1, H2bc4, Gzma, Trim30d, LOC664787, Ifi44, Il1b,
Rbm45, Sat1, Clec4n, Oosp1, Rasgrp3, Creb3l2, Ctse, Acaa1b, Gzmb, Creld2, Mir1931, Ctsd

Down-regulated or lower (261):
Gbp8, Gga2, A630001G21Rik, Smad1, Kctd1, Gbp2, Cd300lf, Smyd2, Tmem267, H2-D1, Rnpep, D130023J23RIK, Dusp6, Arhgap26, Plcxd2, Carm1, Cep290, Tmem68, Uchl1, Insm1, Tlr1, Cisd3, Fam167a, Pomgnt1, Jpt2,
Fam241a, AI120166, H2-Q7, 4833423F13Rik, Trim32, Lats1, Spred1, Scoc, Cbx6, Pttg1, Hs6st1, Pink1, LOC552902, Snrnp200, Npc1, Chd3, Ptpn3, Nherf1, Pop4, Dis3l, 1700030K09Rik, Sorl1, Thumpd1, Faap20, Igf2bp3,
Egr3, 8030497I03Rik, Lppos, Npm3-ps1, Zfp429, Zfpm1, Mndal, Nop10, 6030422H21Rik, H2-Q8, Slc68a1, Gm2590, Rsl1, Thy1, B230117O15Rik, Xxylt1, Cdk5rap1, Fmnl2, Kyat3, Nrros, C130051F05Rik, Pde7a, Nsun3, Slc39a10, Bub1,
3830612M24, GM2397, Ralgapa2, Apobec3, Nudt15, Prdx2, Parp1, Ifi213, Rnf149, Klhl42, Oip5, Hpdl, Pus7, Inafm1, Nlrc3, Afg2b, Klf10, Klhdc1, Spryd7, Itga6, Mgst2, Heg1, Supt16, 2310008B10Rik, Gramd4,
Ifi203, 2310007O11Rik, Lxn, Map4k2, Il27ra, Sh2b2, Noc3l, Rasgrp2, Slc15a2, Tfpi, Rras2, Tango6, Apol7c, Zfp593, Efcab7, Exosc1, Nrp, Tex52, Nelfa, H3c4, Polg, Xlr3b, Nfkbid, Spp1, Gm19313,
Sh3bgrl3, Chm, Gpcpd1, BC023969, Ppwd1, Gemin4, H2-Aa, Neat1, Fam43a, Iqcc, Ppic, Spdyaos, Rab26os, Ccnb1ip1, F630007L15Rik, Pi4kb, Fcmr, AU019559, St3gal5, Dennd4c, Alad, Dcp2, Tomm34, Crybg3, Ifi209,
Brpf3, Zfp661, Mmachc, Zfp868, Aldh9a1, Zfp871, Rgs18, 2310066F23Rik, Plekha8, Zfp862-ps, Dtwd1, 4933404O12Rik, Hycc2, 5330403D14Rik, Crhbp, Lsm1, Ifi204, Atpaf1, Ccl22, Gm13012, D230044B12Rik, Man2b1, Plbd1, Ssbp2, BB182297,
Zdhhc13, Klf2, Gm17767, Snapc1, Pacs2, S100a6, Xkrx, Dbp, Gcdh, Gas5, H2-Ab1, Tanc1, Riok2, Noc2l, Dusp2, Rpp40, Slf1, Ighg3, Slamf6, Gbp7, 1500032P08Rik, BC064078, Mcm8, Tut4, Mgat5,
Pdzd8, Riox2, Per1, Snhg7, Golt1b, Ttc27, Zfp960, Pfn2, Gcsh, Serbp1, Kif20a, Atp6v0e2, Cep19, 4930595D18Rik, Lad1, Ints4, Gsto1, Tjp2, Ube2l3, Tmem176a, Gbp2b, Ercc6l2, Sbk1, 9130221J17Rik, Fam120aos,
Lta, Hddc3, AW046287, Fam98b, 2310050P20Rik, Ifi211, Adm, Prxl2c, Nbn, Gm5879, Spdl1, Trmt6, Ephx1, Prr5, Gimap3, Efhd2, H3c7, Kctd14, A130004G07RIK, Rer1, A630081D01Rik, Ndufaf6, H2-Q6, Slc49a4, Mreg,
Tcstv6a, Polr1b, Zfp874a, Slc39a8, AI506816, Noa1, H2-Eb2, Mllt3, Itpkb, Vdr, Speer1h

Set: Kcnip3 KO mouse GSE16874 sample 1031
Study: GSE16874
